Gene set: Vecuronium Bromide-0.005 mg/kg in Saline-Rat-Heart-5d
Species: Rattus norvegicus
Database: Enrichr library DrugMatrix
Set type: genes differentially expressed in rat or human cells and tissues after a compound
Resource: https://ntp.niehs.nih.gov/drugmatrix/

Up-regulated or higher (309):
Abcf1, Abra, Acta1, Acta2, Adam15, Adamts1, Adora3, Adprhl1, Akr1b1, Akt1, Akt2, Alas1, Alas2, Alox15, Anpep, Anxa1, Anxa5, Aoc3, Apoa1, Apoe, Arf4, Arid2, Armcx3, Atf3, Atp5mf,
Atp5pb, Atp5po, Atp6v1f, Baat, Banf1, Bckdhb, Bpgm, Bri3, Bsg, Btg2, Bzw1, C19h1orf198, C1qb, Calm2, Capn15, Casq1, Casq2, Cav1, Cav3, Ccdc141, Ccdc80, Ccl2, Ccn2, Cd48, Cd63,
Cdc42, Cdh13, Cdip1, Cdk1, Cdkn1a, Cebpd, Chst10, Cidea, Ckm, Clic4, Cltc, Cmc1, Cnn3, Col4a1, Col4a5, Col5a3, Col6a1, Cox7a2l, Cox8b, Cpt2, Cs, Csrp1, Csrp3, Ctbp1, Cyp51,
Dazap1, Dennd5a, Depp1, Desi2, Dhrs7c, Dlat, Dot1l, Dstn, Dusp8, Dynll1, Ece1, Efr3a, Ehd4, Eif4a1, Eif4e2, Eln, Enc1, Esam, Etf1, Fabp1, Fabp2, Fgl2, Fhl1, Fkbp1a, Flna,
Fmc1, Fndc1, Folr1, Gadd45a, Gclm, Gda, Ghdc, Glod5, Got2, Gpc1, Gpr21, Gpx3, Grpel1, H2ax, Hacd1, Hadh, Hadhb, Hcfc1r1, Hmga2, Hmgb2, Hmgn1, Hrg, Hspb3, Hspb8, Hspe1,
Htra1, Idh3a, Ifngr1, Ifrd1, Ilk, Isca1, Kdelr2, Klhl41, Lamp1, Laptm4b, Ldha, Ldhal1, Ldhb, Lgals1, Lgals3, Lmcd1, Mapk8ip1, Mdh1, Med1, Mfap5, Mgp, Micos10, Mmp2, Mmrn2, Mpst,
Mrpl17, Mrpl18, Mrpl28, Mrpl32, Mrps27, Mtus1, Mxd4, Myh9, Myl3, Ndel1, Ndfip1, Ndrg4, Ndufa5, Ndufb10, Ndufb2, Ndufb8, Ndufv2, Nedd4, Nedd8, Nlgn2, Nop58, Npm1, Nptn, Npy, Obscn,
Oxr1, P4hb, Pabir1, Park7, Pcmtd2, Pdia3, Pdk4, Pdlim1, Pdlim3, Pecr, Per1, Pfkm, Pgm1, Phlda1, Phlda3, Pkp2, Pla2g5, Pnrc2, Polr2f, Popdc2, Ppif, Ppp1cb, Ppp1cc, Ppp1r3c, Ppp2ca,
Ppp2r1b, Ppp3ca, Ppp3r1, Ppp4r3a, Prdx1, Prdx2, Prkar1a, Prph, Psma2, Psma4, Psma6, Ptgfrn, Rab11a, Rab12, Rack1, Rai14, Raly, Rbbp7, Rbpms, Rexo4, RGD1561181, Rheb, Rhoc, Rpl10, Rpl10a,
Rpl23, Rpl32, Rpl39, Rps10, Rps15, Rps19, Rps6, Rpsa, Rrad, Rtl8a, Rxrg, S100a4, Sars1, Schip1, Scn1b, Scn4a, Scn7a, Sdcbp, Sdf4, Sec11a, Selenof, Serpinh1, Sesn1, Sh3bgr, Slc16a1,
Slc25a3, Slc25a4, Slc2a4, Slc38a2, Slc4a1ap, Sln, Sltm, Snrpel1, Sparcl1, Spop, Srsf3, Srsf5, Ssr2, Stard7, Stmn1, Stmp1, Strn4, Swi5, Tacr1, Tagln2, Tarbp2, Tbca, Tceal9, Tcp11l2, Tgm2,
Timp4, Tln1, Tm4sf4, Tmem212, Tnfrsf12a, Tnfsf12, Tnni3, Tob2, Tpm2, Tpm4, Tppp3, Trim35, Tsc22d1, Tsc22d3, Tsc22d4, Ttn, Tuba1b, Tubb4b, Tubb5, Txn1, Txnip, Ubqln4, Ucp1, Ucp2, Vdac2,
Vim, Vps51, Washc3, Wbp1l, Xirp1, Ybx3, Ywhah, Zfp189, Zfp91

Down-regulated or lower (291):
Mcee, LOC690109, Lum, Pdp1, Irf2bpl, Pgap6, Clk4, Acadl, Son, Tceal8, Eif4e, Emc2, Mims1, Rnf114, Pkig, Otud4, Atp5mc2, Cavin2, Dram2, Sdhb, Gypc, Selenop, Nudt3, Mrpl41, Atp6v1c1,
Hipk2, Rps3a, Macrod1, Cd74, Ccnd2, Hrc, Cox10, Qki, Tmem147, Gars1, Irf9, Btbd1, Rps17, Atp5mc1, Trim72, Taf4, Nme2, Mrps5, G0s2, Ppp1r18, Egln1, Tcp1, Ikzf5, Gtf2h5, Mrfap1,
Ybx1, Phb2, Dlc1, Tmem256, Ss18, Pyroxd2, Zfp330, Smtn, Tmem80, Mrpl16, Tmpo, Arl2bp, Ndufs7, Ivd, Ltbp4, Zfp36l1, Mccc1, Hk1, Nfib, Sorbs2, Sptbn1, Prp2, Mylk3, Pxdn, Cxxc5,
Hbs1l, Smc1a, Akap17a, Mfn2, Pklr, Itga7, Cops6, Btf3, Rps11, Ntmt1, Atp1b1, Clcn1, Rbis, Mrps7, Fads3, Ibsp, Man1a1, Isg20l1, Lcp1, Cox7b, Ets2, Apoo, Ldb3, Tmem14c, Gnb1,
Zfand6, Jun, Ciao2b, Penk, Ahdc1, Plcg1, Pacc1, Ppargc1a, Sert1, Sumo3, Ppp2cb, Commd6, RT1-Da, Tpm1, Mdh2, Zeb1, Sorbs1, Etfb, Clic5, Ube2b, Smap2, Cycs, Fbxw5, Fat1, Cox17,
Sms, Cops2, Eef1b2, Rere, Mllt6, Ciapin1, Mrps35, Popdc1, Acadvl, Dusp3, Dst, Snx33, Cul3, Mrpl45, Tjp1, Slc25a20, Plec, Iqsec2, Ndufs6, Ca14, Phldb1, Ephx2, Sypl1, Cryab, Rpl6,
Nudt18, Adprs, Kcna2, Tmem38a, Mybpc3, Lsm5, Tspan3, Psme1, Ptp4a3, Txndc15, Cand2, Tle5, Pts, Cisd1, Fos, Tomm22, Atp6v0b, Rapgef5, Guk1, Jade1, Pcsk7, Uqcrh, Cox6a2, Usp28, Tpt1,
Churc1, Atp5f1c, Clpx, Ndufb7, Trak2, Afg3l2, Cdv3l1, Ndufa3, Rnasek, Nnt, Csde1, Gask1b, Mrps16, Tfam, Fabp4, Rhot1, C20h6orf136, Amfr, Fam120a, Smad5, Hao2, Ppfibp1, Rbm18, Wipf1, Aldh6a1,
Eef1g, Gdi2, Ywhag, Rraga, Timm10, Kmt5a, Inpp5f, LOC685548, Crat, Hspa8, Doc2g, Timm21, Dmrt2, Clic2, Ndufaf8, Tsen34, Lrrfip1, Anapc5, Nsmaf, Kgd4, C18h18orf32, Cpt1b, Echs1, Hspb7, Rnf10,
Napa, Ugp2, Fbxo9, Dsp, Hddc3, Nap1l4, Fhl2, Coa5, Gbe1, Retsat, Acadm, Igfbp6, Pole4, Atad1, Lamtor2, Ndufb11, Hhatl, Rps8, Ndufb5, Ppp1r9b, Pxmp2, Ehd2, Clpp, Phospho1, Cops9,
Faap24, Top1, Acss2, Dock9, Erap1, Cdc45, Tmem126a, Bach1, Fth1, Wsb2, Araf, Kat2b, Ogfrl1, Glul, Ptgr2, Acaa2, Rbpms2, Hibadh, Xpo1, Atp5mc3, Cggbp1, Htra3, Cavin3, Abcb6, Psma5,
Sparc, Lzts2, Coq10a, Actn2, Arl6ip5, Arhgap21, Marchf6, Tmem50b, Gadd45gip1, Mpdz, Tent4b, Atp5f1a, Anp32e, Kansl2, Nudt4, Hspa5
